Gene set: CPC006 U937 6H-bibr1532-80.0
Species: Homo sapiens
Database: Enrichr library LINCS L1000 Chem Pert
Set type: genes differentially expressed after treatment with a drug or compound
Resource: https://clue.io/

Up-regulated or higher (97):
- FDPS (farnesyl diphosphate synthase)
- GNPDA1 (glucosamine-6-phosphate deaminase 1)
- IDUA (alpha-L-iduronidase)
- GPAA1 (glycosylphosphatidylinositol anchor attachment 1)
- XPNPEP2 (X-prolyl aminopeptidase 2)
- TGM3 (transglutaminase 3)
- HESX1 (HESX homeobox 1)
- CRBN (cereblon)
- CASKIN2 (CASK interacting protein 2)
- APEH (acylaminoacyl-peptide hydrolase)
- RETREG2 (reticulophagy regulator family member 2)
- RNF19A (ring finger protein 19A, RBR E3 ubiquitin protein ligase)
- ADH5 (alcohol dehydrogenase 5 (class III), chi polypeptide)
- TLE6 (TLE family member 6, subcortical maternal complex member)
- C2CD5 (C2 calcium dependent domain containing 5)
- ENPP1 (ectonucleotide pyrophosphatase/phosphodiesterase 1)
- NPRL2 (NPR2 like, GATOR1 complex subunit)
- CRB1 (crumbs cell polarity complex component 1)
- HLA-DRA (major histocompatibility complex, class II, DR alpha)
- TANC2 (tetratricopeptide repeat, ankyrin repeat and coiled-coil containing 2)
- CDC14B (cell division cycle 14B)
- DMP1 (dentin matrix acidic phosphoprotein 1)
- CFH (complement factor H)
- ASCC3 (activating signal cointegrator 1 complex subunit 3)
- TESK1 (testis associated actin remodelling kinase 1)
- TRIM13 (tripartite motif containing 13)
- STX1A (syntaxin 1A)
- MGRN1 (mahogunin ring finger 1)
- PIP4K2A (phosphatidylinositol-5-phosphate 4-kinase type 2 alpha)
- AP1S1 (adaptor related protein complex 1 subunit sigma 1)
- WDR26 (WD repeat domain 26)
- HDC (histidine decarboxylase)
- SGF29 (SAGA complex associated factor 29)
- P2RY14 (purinergic receptor P2Y14)
- DKK3 (dickkopf Wnt signaling pathway inhibitor 3)
- BLOC1S1 (biogenesis of lysosomal organelles complex 1 subunit 1)
- ATP2B1 (ATPase plasma membrane Ca2+ transporting 1)
- NTRK2 (neurotrophic receptor tyrosine kinase 2)
- EDA (ectodysplasin A)
- DOCK6 (dedicator of cytokinesis 6)
- CEP76 (centrosomal protein 76)
- CCNC (cyclin C)
- NRL (neural retina leucine zipper)
- HK1 (hexokinase 1)
- ALPG (alkaline phosphatase, germ cell)
- BAIAP3 (BAI1 associated protein 3)
- RPAP1 (RNA polymerase II associated protein 1)
- HACD3 (3-hydroxyacyl-CoA dehydratase 3)
- NOC2L (NOC2 like nucleolar associated transcriptional repressor)
- PLCE1 (phospholipase C epsilon 1)
- ABHD5 (abhydrolase domain containing 5, lysophosphatidic acid acyltransferase)
- CAPRIN1 (cell cycle associated protein 1)
- ERLIN1 (ER lipid raft associated 1)
- HTR3A (5-hydroxytryptamine receptor 3A)
- OR1D2 (olfactory receptor family 1 subfamily D member 2)
- CCL25 (C-C motif chemokine ligand 25)
- MFNG (MFNG O-fucosylpeptide 3-beta-N-acetylglucosaminyltransferase)
- PPP2R5D (protein phosphatase 2 regulatory subunit B'delta)
- CRHR2 (corticotropin releasing hormone receptor 2)
- APOF (apolipoprotein F)
- APMAP (adipocyte plasma membrane associated protein)
- CACNB1 (calcium voltage-gated channel auxiliary subunit beta 1)
- NPAS1 (neuronal PAS domain protein 1)
- CREB1 (cAMP responsive element binding protein 1)
- TMEM230 (transmembrane protein 230)
- BCAT2 (branched chain amino acid transaminase 2)
- NPHS1 (NPHS1 adhesion molecule, nephrin)
- CIB2 (calcium and integrin binding family member 2)
- FLT1 (fms related receptor tyrosine kinase 1)
- NPHS2 (NPHS2 stomatin family member, podocin)
- JMJD6 (jumonji domain containing 6, arginine demethylase and lysine hydroxylase)
- ATAD2 (ATPase family AAA domain containing 2)
- CPD (carboxypeptidase D)
- JUN (Jun proto-oncogene, AP-1 transcription factor subunit)
- CHML (CHM like Rab escort protein)
- AP3S2 (adaptor related protein complex 3 subunit sigma 2)
- KDM4B (lysine demethylase 4B)
- IL6ST (interleukin 6 cytokine family signal transducer)
- CYP2W1 (cytochrome P450 family 2 subfamily W member 1)
- ACTL7A (actin like 7A)
- CBLL1 (Cbl proto-oncogene like 1)
- CCKAR (cholecystokinin A receptor)
- CYP4A11 (cytochrome P450 family 4 subfamily A member 11)
- PPP2R3C (protein phosphatase 2 regulatory subunit B''gamma)
- GRID2 (glutamate ionotropic receptor delta type subunit 2)
- FAM66D (family with sequence similarity 66 member D)
- NPAS2 (neuronal PAS domain protein 2)
- ATG3 (autophagy related 3)
- MRPL24 (mitochondrial ribosomal protein L24)
- NR1H2 (nuclear receptor subfamily 1 group H member 2)
- KCNN4 (potassium calcium-activated channel subfamily N member 4)
- ZNHIT2 (zinc finger HIT-type containing 2)
- CD93 (CD93 molecule)
- ASRGL1 (asparaginase and isoaspartyl peptidase 1)
- VAPB (VAMP associated protein B and C)
- KIAA0753 (KIAA0753)
- NOX1 (NADPH oxidase 1)

Down-regulated or lower (74):
KNG1, ATRX, CTAG2, INE1, IGHM, ADAMTS7, ZNF821, HFE, CD320, FNBP1, EXOSC2, HSPH1, ARHGAP33, CA6, TUBB6, ACSBG1, EHD4, OLFML2B, NOP16, IGFBP1, RGS10, DUSP4, ARHGAP28, BHLHE40, HTR5A,
DDR1, LPGAT1, ICAM3, PCM1, IGFBP3, TPI1, RNMT, OXCT1, NPRL3, FRMPD1, CSNK1A1, ABCF1, ATG4B, SH3BP5, PKLR, ZBTB3, COG7, CDK10, HBS1L, ARL6IP1, COL18A1, DPP6, FOXA2, GNPAT, NOTCH1,
EML3, MTHFD2, BPESC1, PGRMC1, ANAPC5, NREP, ARHGAP35, RREB1, XBP1, FOXO1, EN1, ZNF586, MELK, CENPC, SEC61A2, MBNL1, HLA-DOA, AKR1B1, ARF6, ECEL1, CD2BP2, PATJ, ASGR1, BSPRY
